# GSE89154 1 V 2 PROSCILLARIDIN HUMAN

Organism: Homo sapiens
Source: Enrichr library RummaGEO DrugPerturbations 2025
Set type: genes differentially expressed after treatment with a drug or compound
Resource: https://rummageo.com/

Up-regulated or higher (151):
ABCA1, ACP5, ACTA2, AEN, AKAP12, AMN, ANO1, ANXA8L1, APBA2, ATRN, C6orf15, CA9, CALCB, CC2D2A, CD74, CDK20, CDKN1C, CDPF1, CKB, CLEC2L, CNRIP1, COL8A2, COLEC11, CT45A10, CTAG2,
CYP2W1, DDB2, DDIT4L, DDO, DGKG, DLX3, DND1, DPEP1, DPEP3, DTX3, EBLN1, EEF1A2, EEF1AKMT4-ECE2, ELF5, ELOVL4, EN1, FABP6, FES, FGF14, FGF19, FSTL1, GAGE1, GAGE12F, GAGE12G, GAGE12J,
GAGE13, GAGE2E, GCNA, GFPT2, GGT6, GJA1, GPR176, GRK1, H1-1, H1-3, H1-5, H2AC4, H2BC4, H3C7, H4C15, HOMER2, IFITM1, IFITM2, INPP5D, ITGBL1, JCAD, KCNA2, KCNJ8, KIF17, KIF1A,
KIRREL1, KIRREL2, KRT17, KRT23, KRT31, KRT5, KRT6A, KRT81, KRTAP3-1, LINGO1, LOC102724560, LY6D, MAGEA1, MAGEA11, MAGEA3, MAGEA9B, MEIS1, MFAP2, MROH2A, MTERF1, MYO7A, NAP1L2, NKAPL, OCA2, OGDHL,
PAGE1, PAGE2B, PAGE5, PCNT, PDGFA, PDIA2, PGF, PIWIL2, PLEKHF1, PLPP7, PNMA5, PNMA6E, PPP2R2C, PRAME, PREX1, PTCHD4, PTH2R, RFPL4B, RTN4RL1, RUNX3, S100A4, SAP25, SERPINA1, SLC2A3, SMARCA1,
SOHLH1, SPATA18, SPATA22, SPTBN5, SSX3, SSX4, SSX4B, STAB1, SULF2, SYNGR1, TACSTD2, THBS1, TIMP3, TKTL1, TMEM47, TP53INP1, TRIM7, TRPM2, TUBA3D, TXNIP, WFS1, XAGE1A, ZNF134, ZNF22, ZNF395,
ZNF750

Down-regulated or lower (12):
- BIRC3 (baculoviral IAP repeat containing 3)
- EEF1A1 (eukaryotic translation elongation factor 1 alpha 1)
- EHF (ETS homologous factor)
- INSIG1 (insulin induced gene 1)
- MBOAT1 (membrane bound glycerophospholipid O-acyltransferase 1)
- RPLP0 (ribosomal protein lateral stalk subunit P0)
- RPS18 (ribosomal protein S18)
- RPS4X (ribosomal protein S4 X-linked)
- SCD (stearoyl-CoA desaturase)
- SIPA1L2 (signal induced proliferation associated 1 like 2)
- THSD4 (thrombospondin type 1 domain containing 4)
- TRIM2 (tripartite motif containing 2)

Study: GSE89154
